LJP006 HS578T 24H-CGP-60474-0.04
Homo sapiens, Enrichr library LINCS L1000 Chem Pert

Set type: genes differentially expressed after treatment with a drug or compound
Resource: https://clue.io/

Up-regulated or higher (166):
RPL31, APOM, IL1A, LRRC15, F13A1, PAK6, EXPH5, IER3, TCTN1, GUCY1A1, PRKCQ, H1-2, MFAP5, FABP4, DYNLT3, FKBP14, GPM6A, FOSB, FLRT2, VTCN1, CLEC2B, DSE, TSPAN7, SLC39A4, RAB38,
C3, PRKCI, TGFB1, RARRES2, EGR1, COL11A1, KNG1, BLNK, RHOBTB3, TPSAB1, MDFIC, TPD52, SYNE2, CST3, KIF5C, SEPTIN6, FOLR1, ADIPOQ, CELSR2, EPB41L4B, AQP9, NR4A1, CD46, CCL20, CLDN1,
ACKR3, CILP, PDP1, TYROBP, ME1, ITM2C, ADIRF, IL1B, TUSC3, LGMN, F11R, CD4, ISYNA1, HOXD1, PTGDS, PDE2A, NYNRIN, ADH1B, MBP, CPE, CLIC2, MAN1A1, AQP1, TTC3, CPVL,
NMU, HLA-DPA1, SPEN, FBLN1, NR4A2, PARP8, GPNMB, SNX10, CFD, ALDH6A1, TIMP3, TSPAN13, LAMP3, IDS, SFRP4, MT1F, FYB1, SELENOP, CD84, GNAI1, SPINT1, EIF5A, ASPN, EFEMP1, PLPPR4,
SYNGR2, TPP1, TBC1D9, VAV3, CTTN, EGR3, UGT8, TPSB2, F2RL1, BIK, CADM1, C7, ANKRD36B, ATRX, CYCS, DPT, ATF3, AOC1, MX2, C5AR1, CNPY3, GALNT6, PRKCB, SLC6A8, MAPT,
PLA2G2A, LAMP1, PLLP, ANKRD10, ASS1, SOX17, ERBB4, PRSS21, RBP4, SH3YL1, ADAMTS1, IFITM1, CXCL10, SOD2, FGFR3, ZNF331, ALDH1A3, DUSP6, ESRP1, IL7R, GPX3, SELL, TRBC1, NR4A3, SCNN1A,
WT1, CXCL8, GDF15, SERPINA5, SERPINF1, ZFPM2, MSLN, GNG10, XIST, CCL8, TFAP2B, ALDH5A1, LOX, FAM171A1, EPHX1, SPON1

Down-regulated or lower (79):
NEFL MARCKSL1 GRB10 H2AZ1 GABRP TUBA4A SNAP25 MYO10 DDX3Y KLHL9 IGFBP4 LRP4 KRT14 USP22 KRT6B RIN2 CBR3 PCNA HSPA5 NR2F2 HMGCS1 AKR1B10 HSPA8 POSTN CSE1L
HSPH1 DNAJA1 IDI1 RASA1 KRT15 PSMB8 UBE2S LASP1 DDX39A GJA1 KDM3A FABP7 NFIB RPS4Y1 POP4 WSB1 PSD3 DDX10 TCN1 PCM1 LBR CLTA TSPYL5 GLOD4 PWP1
DNAJB1 RFC2 CD24 ARHGEF2 KEAP1 MYBPC1 TXLNA VEGFA MKNK2 PSMG1 PFKP PLK1 CDC20 MGP ZDHHC6 CCNA2 BTG1 JUN PSMD11 AURKA ATF5 SRSF1 POU2AF1 ZNF302 DDIT4
UBE2C PPP1R3C ZIC1 BLMH
